Organism: Homo sapiens
Source: Harmonizome dataset LINCS L1000 CMAP Signatures of Differentially Expressed Genes for Small Molecules
Set type: small molecule perturbation
Association: gene-small molecule associations by differential expression of gene following small molecule perturbation
Measurement: gene expression by L1000 assay

Increased expression (60):
1060P11.3, AKR1B1, ARID5B, ARL6IP5, AZGP1, CALR, CD24, CD81, CEACAM6, CES1, CFB, CHRDL1, CITED2, CPM, CRABP2, CTSG, CXCL2, DKK3, EPHX1, ETS2, F3, FADS1, FKBP1B, FZD2, FZD7,
GLRX, GSAP, IRS2, KCTD14, KRT81, LXN, MAF, MAGED1, MICAL2, MINDY1, MSN, MT1H, NUCB2, PLAU, PLEKHB1, PNMA2, PON2, PRAF2, PROCR, RAPGEF2, SC5D, SDCBP, SELENBP1, SERPINA3, SFTPA2,
SFTPB, SLC16A1, SOCS2, STEAP1, TFPI, TMC5, TUBA1A, VIM, WASHC4, WFDC2

Decreased expression (42):
ASNS, ASS1, ATF3, ATF4, BCAT1, CCNA2, CDC45, CHAC1, CXCL12, CXCL13, DCN, DHRS2, DLGAP5, DSP, EGR2, FGFR3, GATA3, GINS1, GTSE1, HAT1, IGFBP5, KAZN, KIF20A, KRT13, LHX2,
LYZ, MAL, MOXD1, PCNA, PSAT1, PSIP1, PTGS2, S100P, SHMT2, SLC7A1, SLC7A11, SMARCA2, STC2, TPD52L1, TRIB3, UBE2S, VCAM1

Gene set: BRD-K49075727_nintedanib_LNCAP_24_h_1.11_um
